Organism: Homo sapiens
Source: Harmonizome dataset LINCS L1000 CMAP Chemical Perturbation Consensus Signatures
Set type: small molecule perturbation
Association: gene-small molecule associations by differential expression of gene following small molecule perturbation
Measurement: gene expression by L1000 assay

Increased expression (3):
CASP2, BMP4, TBX2

Decreased expression (3):
- CASP10 (caspase 10)
- MAMLD1 (mastermind like domain containing 1)
- PAK1 (p21 (RAC1) activated kinase 1)

Gene list: TG-003
